Organism: Homo sapiens
Source: Enrichr library LINCS L1000 Chem Pert
Set type: genes differentially expressed after treatment with a drug or compound
Resource: https://clue.io/

Up-regulated or higher (139):
- ABR (ABR activator of RhoGEF and GTPase)
- ADCY9 (adenylate cyclase 9)
- ADH5 (alcohol dehydrogenase 5 (class III), chi polypeptide)
- AFF1 (ALF transcription elongation factor 1)
- AGRN (agrin)
- AKAP17A (A-kinase anchoring protein 17A)
- ALDH9A1 (aldehyde dehydrogenase 9 family member A1)
- ALDOA (aldolase, fructose-bisphosphate A)
- ALMS1 (ALMS1 centrosome and basal body associated protein)
- APOOL (apolipoprotein O like)
- ARHGAP19 (Rho GTPase activating protein 19)
- ARHGAP33 (Rho GTPase activating protein 33)
- ARHGDIA (Rho GDP dissociation inhibitor alpha)
- ARID5B (AT-rich interaction domain 5B)
- ATXN2L (ataxin 2 like)
- BBIP1 (BBSome interacting protein 1)
- C11orf71 (chromosome 11 open reading frame 71)
- CADM4 (cell adhesion molecule 4)
- CARMIL1 (capping protein regulator and myosin 1 linker 1)
- CASQ2 (calsequestrin 2)
- CBLB (Cbl proto-oncogene B)
- CCDC59 (coiled-coil domain containing 59)
- CCND2 (cyclin D2)
- CD44 (CD44 molecule (IN blood group))
- CEP76 (centrosomal protein 76)
- CHRNA2 (cholinergic receptor nicotinic alpha 2 subunit)
- CIB2 (calcium and integrin binding family member 2)
- CLCNKB (chloride voltage-gated channel Kb)
- CLDN7 (claudin 7)
- CLEC1B (C-type lectin domain family 1 member B)
- CLEC2B (C-type lectin domain family 2 member B)
- CMAS (cytidine monophosphate N-acetylneuraminic acid synthetase)
- COCH (cochlin)
- COPZ1 (coat protein complex I subunit zeta 1)
- CPD (carboxypeptidase D)
- DCAF11 (DDB1 and CUL4 associated factor 11)
- DECR2 (2,4-dienoyl-CoA reductase 2)
- DICER1 (dicer 1, ribonuclease III)
- DNASE2 (deoxyribonuclease 2, lysosomal)
- DTX2 (deltex E3 ubiquitin ligase 2)
- EI24 (EI24 autophagy associated transmembrane protein)
- EMC7 (ER membrane protein complex subunit 7)
- FRMPD1 (FERM and PDZ domain containing 1)
- GFI1 (growth factor independent 1 transcriptional repressor)
- GJB3 (gap junction protein beta 3)
- H2BC8 (H2B clustered histone 8)
- HNRNPA3 (heterogeneous nuclear ribonucleoprotein A3)
- HTR5A (5-hydroxytryptamine receptor 5A)
- ID3 (inhibitor of DNA binding 3)
- ID4 (inhibitor of DNA binding 4)
- IER3IP1 (immediate early response 3 interacting protein 1)
- IL13RA1 (interleukin 13 receptor subunit alpha 1)
- IL16 (interleukin 16)
- IL22RA1 (interleukin 22 receptor subunit alpha 1)
- IQCH (IQ motif containing H)
- ITGA2B (integrin subunit alpha 2b)
- ITGA8 (integrin subunit alpha 8)
- ITGB3 (integrin subunit beta 3)
- ITSN1 (intersectin 1)
- ITSN2 (intersectin 2)
- KAT7 (lysine acetyltransferase 7)
- KAZALD1 (Kazal type serine peptidase inhibitor domain 1)
- KDM4B (lysine demethylase 4B)
- KDM4C (lysine demethylase 4C)
- KHDRBS3 (KH RNA binding domain containing, signal transduction associated 3)
- KIF18B (kinesin family member 18B)
- KIF22 (kinesin family member 22)
- KLK13 (kallikrein related peptidase 13)
- L1CAM (L1 cell adhesion molecule)
- LAMB4 (laminin subunit beta 4)
- LIMK2 (LIM domain kinase 2)
- LOX (lysyl oxidase)
- LOXL2 (lysyl oxidase like 2)
- MAPK14 (mitogen-activated protein kinase 14)
- MARF1 (meiosis regulator and mRNA stability factor 1)
- MARS1 (methionyl-tRNA synthetase 1)
- MPP3 (MAGUK p55 scaffold protein 3)
- MSX1 (msh homeobox 1)
- MTMR8 (myotubularin related protein 8)
- NCAM1 (neural cell adhesion molecule 1)
- NEU2 (neuraminidase 2)
- NOS2 (nitric oxide synthase 2)
- NOX4 (NADPH oxidase 4)
- NPAS1 (neuronal PAS domain protein 1)
- NR2E3 (nuclear receptor subfamily 2 group E member 3)
- NR2F6 (nuclear receptor subfamily 2 group F member 6)
- NR3C1 (nuclear receptor subfamily 3 group C member 1)
- NR3C2 (nuclear receptor subfamily 3 group C member 2)
- NR4A3 (nuclear receptor subfamily 4 group A member 3)
- NRXN2 (neurexin 2)
- NSUN6 (NOP2/Sun RNA methyltransferase 6)
- OPRM1 (opioid receptor mu 1)
- OR10J1 (olfactory receptor family 10 subfamily J member 1)
- PARD3 (par-3 family cell polarity regulator)
- PATJ (PATJ crumbs cell polarity complex component)
- PHKB (phosphorylase kinase regulatory subunit beta)
- PNLIPRP2 (pancreatic lipase related protein 2 (gene/pseudogene))
- PNP (purine nucleoside phosphorylase)
- PPFIBP2 (PPFIB scaffold protein 2)
- PPIA (peptidylprolyl isomerase A)
- PPID (peptidylprolyl isomerase D)
- PRAMEF11 (PRAME family member 11)
- PRAMEF12 (PRAME family member 12)
- PRCP (prolylcarboxypeptidase)
- PRDM5 (PR/SET domain 5)
- PROM1 (prominin 1)
- PTMA (prothymosin alpha)
- PTPN13 (protein tyrosine phosphatase non-receptor type 13)
- PTPRF (protein tyrosine phosphatase receptor type F)
- PVALB (parvalbumin)
- PVR (PVR cell adhesion molecule)
- RARB (retinoic acid receptor beta)
- RETSAT (retinol saturase)
- RREB1 (ras responsive element binding protein 1)
- SLC26A1 (solute carrier family 26 member 1)
- SMYD3 (SET and MYND domain containing 3)
- ST3GAL6 (ST3 beta-galactoside alpha-2,3-sialyltransferase 6)
- TAF1A (TATA-box binding protein associated factor, RNA polymerase I subunit A)
- TAF1D (TATA-box binding protein associated factor, RNA polymerase I subunit D)
- TAFAZZIN (tafazzin, phospholipid-lysophospholipid transacylase)
- TBC1D1 (TBC1 domain family member 1)
- TCF12 (transcription factor 12)
- TCP11L1 (t-complex 11 like 1)
- TEAD3 (TEA domain transcription factor 3)
- TG (thyroglobulin)
- TGFB2 (transforming growth factor beta 2)
- TJAP1 (tight junction associated protein 1)
- TM4SF1 (transmembrane 4 L six family member 1)
- TMT1A (thiol methyltransferase 1A)
- UTP14A (UTP14A small subunit processome component)
- WASHC3 (WASH complex subunit 3)
- WFDC8 (WAP four-disulfide core domain 8)
- ZBTB24 (zinc finger and BTB domain containing 24)
- ZFAND5 (zinc finger AN1-type containing 5)
- ZNF148 (zinc finger protein 148)
- ZNF512B (zinc finger protein 512B)
- ZNF821 (zinc finger protein 821)
- ZNF83 (zinc finger protein 83)
- ZRSR2 (zinc finger CCCH-type, RNA binding motif and serine/arginine rich 2)

Down-regulated or lower (165):
ABCF1, ABLIM1, ACO1, ADAMTS2, ADAMTSL3, ADAR, ADCY10, ADD3, AGRP, AHR, AKAP13, AMDHD2, ANGPTL2, ANKRD10, ANKRD36BP2, ANKRD55, ANXA11, ANXA4, AOC4P, APEH, AQP4, ARHGAP25, ARHGAP32, ARID3B, ARPC2,
ARSB, ASPN, ATG3, ATG9A, ATP2A3, ATP5MJ, ATP6AP2, AUH, AUP1, BABAM2, BAD, BATF, BCAT2, BMAL2, BNC2, BNIP3L, BSPRY, BTG3, CA12, CACNB1, CALU, CASP3, CASP6, CBR3, CCDC93,
CCN2, CCND3, CCNF, CCNL1, CCNT2, CCT8, CD163, CD6, CD81, CD84, CDC42BPA, CDKL5, CELSR1, CENPC, CHI3L1, CHTOP, CLDN11, CLPTM1, CNTN5, COG4, COL9A2, COPS7A, CRB1, CREB3L1, CRLF2,
CROCC, CSNK2A1, CTRL, CTSH, CYLD, CYP27B1, CYP4A11, DAG1, DAXX, DBI, DCAF7, DDR1, DDX19A, DEPDC5, DERA, DLG3, DMAC2L, DNAI2, DNAJA3, DNAJC2, DNM1, DSG2, DSN1, EGFR, EIF2B3,
ELAC1, EML3, EPO, ESR1, EVL, EXOC3, FAM149A, FBXL12, FDFT1, FFAR3, FKBP4, FOXA2, GJB1, GNA12, GNAS, GOLGA2, GULP1, HBS1L, HFE, HROB, HSPH1, ICAM3, IGHM, IGSF9B, ISOC1,
JADE2, JMJD6, KAT6A, KHDC4, KIF14, KLHL21, LINC00597, LIPA, LPGAT1, MELK, MNAT1, MYRF, NMT1, NNT, NOP16, NREP, NUP93, PAXBP1, PSME2, PTK2B, RHOV, RPN1, SGCB, SH3BP5, SKIC2,
SLC25A14, SLC52A1, SORBS3, SPR, STAT3, STAT5B, STUB1, SYPL1, TCAF1, TMCO1, TMEM267, TSR3, USP14, YJU2, ZNF586

Set: CPC009 HEPG2 6H-BRD-K79222491-10.0
